Organism: Homo sapiens
Source: Harmonizome dataset LINCS L1000 CMAP Signatures of Differentially Expressed Genes for Small Molecules
Set type: small molecule perturbation
Association: gene-small molecule associations by differential expression of gene following small molecule perturbation
Measurement: gene expression by L1000 assay

Increased expression (34):
- E2F2 (E2F transcription factor 2)
- POU4F1 (POU class 4 homeobox 1)
- CLMN (calmin)
- TSKU (tsukushi, small leucine rich proteoglycan)
- SFRP1 (secreted frizzled related protein 1)
- SFRP4 (secreted frizzled related protein 4)
- PAM (peptidylglycine alpha-amidating monooxygenase)
- B4GALT5 (beta-1,4-galactosyltransferase 5)
- CEMIP2 (cell migration inducing hyaluronidase 2)
- RAP1GAP (RAP1 GTPase activating protein)
- C7 (complement C7)
- SOX4 (SRY-box transcription factor 4)
- PALLD (palladin, cytoskeletal associated protein)
- APMAP (adipocyte plasma membrane associated protein)
- TIPARP (TCDD inducible poly(ADP-ribose) polymerase)
- S100P (S100 calcium binding protein P)
- FOXG1 (forkhead box G1)
- ABCC3 (ATP binding cassette subfamily C member 3)
- MYLK (myosin light chain kinase)
- EPCAM (epithelial cell adhesion molecule)
- NQO1 (NAD(P)H quinone dehydrogenase 1)
- FZD7 (frizzled class receptor 7)
- DDIT4 (DNA damage inducible transcript 4)
- PTK7 (protein tyrosine kinase 7 (inactive))
- CHI3L1 (chitinase 3 like 1)
- GABRP (gamma-aminobutyric acid type A receptor subunit pi)
- CYP1B1 (cytochrome P450 family 1 subfamily B member 1)
- PDGFRL (platelet derived growth factor receptor like)
- CA12 (carbonic anhydrase 12)
- CCP110 (centriolar coiled-coil protein 110)
- SOBP (sine oculis binding protein homolog)
- LGALS3BP (galectin 3 binding protein)
- 1060P11.3
- ADD3 (adducin 3)

Decreased expression (39):
- PRUNE2 (prune homolog 2 with BCH domain)
- CBS (cystathionine beta-synthase)
- MEF2C (myocyte enhancer factor 2C)
- PECAM1 (platelet and endothelial cell adhesion molecule 1)
- SPON2 (spondin 2)
- PLAAT3 (phospholipase A and acyltransferase 3)
- RGS4 (regulator of G protein signaling 4)
- SERPINA1 (serpin family A member 1)
- ADGRG6 (adhesion G protein-coupled receptor G6)
- PDZK1IP1 (PDZK1 interacting protein 1)
- SCG2 (secretogranin II)
- HOXB7 (homeobox B7)
- COBLL1 (cordon-bleu WH2 repeat protein like 1)
- CDKN2A (cyclin dependent kinase inhibitor 2A)
- CD36 (CD36 molecule (CD36 blood group))
- NR4A2 (nuclear receptor subfamily 4 group A member 2)
- KDR (kinase insert domain receptor)
- NNMT (nicotinamide N-methyltransferase)
- ODC1 (ornithine decarboxylase 1)
- SEC61G (SEC61 translocon subunit gamma)
- LSM5 (LSM5 homolog, U6 small nuclear RNA and mRNA degradation associated)
- SLC6A8 (solute carrier family 6 member 8)
- EPHA3 (EPH receptor A3)
- MAN2A1 (mannosidase alpha class 2A member 1)
- EGLN3 (egl-9 family hypoxia inducible factor 3)
- SLC7A11 (solute carrier family 7 member 11)
- TFPI (tissue factor pathway inhibitor)
- EDNRB (endothelin receptor type B)
- LGALS4 (galectin 4)
- PRDX2 (peroxiredoxin 2)
- XIST (X inactive specific transcript)
- AQP1 (aquaporin 1 (Colton blood group))
- DENND1B (DENN domain containing 1B)
- SNCA (synuclein alpha)
- SNX10 (sorting nexin 10)
- COL5A2 (collagen type V alpha 2 chain)
- COXFA4L2 (cytochrome c oxidase hypoxia associated subunit FA4L2)
- NEFL (neurofilament light chain)
- DMBT1 (deleted in malignant brain tumors 1)

Gene set: BRD-K99252563_QL-XII-47_MCF7_3_h_0.04_um
